Organism: Homo sapiens
Source: KEA3, L1000FWD kinase drug targets library
Content: genes that change under drugs that target the kinase (L1000)

Genes (408):
A2M, AACS, AADAC, ABCA6, ABCA8, ABCG1, ACOX2, ACSL3, ACTN1, ADAM10, ADAM28, ADCY9, ADD3, ADGRF5, ADGRG6, ADO, AKR1B10, AKR1C1, AKR1C2, AKR1C3, ALB, ALDH1A1, ALDH1A2, ANKRD10, ANXA10,
ANXA2, AP2B1, APBB2, APLP1, APOBEC3A, APOD, APOL1, AQP1, AQP3, ARHGDIB, ASF1A, ASRGL1, ASS1, ATAD2, ATM, ATP1B1, ATP6V1D, BCL2A1, BCLAF1, BEX1, BHLHE41, BIRC3, BLNK, BUD23, C1QA,
C1QB, C2CD5, CA2, CADM1, CALM1, CAPN2, CASP10, CASP2, CAV1, CAV2, CCDC93, CCL19, CCL20, CCL4, CCL5, CCND2, CD163, CD36, CD40, CD44, CD47, CD52, CD55, CD9, CD99,
CDC42EP3, CEACAM5, CEP57, CFB, CFH, CFI, CHAC1, CHI3L1, CHMP4A, CHST15, CKS2, CLEC2B, CLIC4, CLPX, COL15A1, COL4A5, COL6A1, CPE, CRABP1, CRIP1, CTSH, CXCL1, CXCL13, CYTL1, DAB2,
DDIT4, DHCR24, DICER1, DKK1, DMXL2, DPYSL3, DRC9, DSP, DST, EDN3, EFNA1, EFNB2, EIF5A, EMX2, ENO2, ENPEP, EPS8, ERAP1, EREG, ESR1, EZR, F2RL1, FABP4, FADS1, FAS,
FBXW2, FERMT2, FHL1, FILIP1L, FKBP1B, FST, FZD4, GAS1, GCH1, GCLC, GCLM, GJA1, GLS, GLUL, GNAS, GOLGA5, GPATCH8, GPM6A, GPR37, GPRC5A, GPX1, GPX3, GRB14, GREM1, GSPT2,
GSTA1, H2AC6, H2BC12, H2BC21, H2BC5, HDAC4, HEBP2, HMGCR, HMOX1, HOOK2, HOPX, HSP90AB1, HSPD1, ICAM2, ID3, IER3, IFRD2, IGF2BP3, IGHM, IGKC, IGL, IKZF1, IL17RB, IL1R2, IL7,
IL7R, INA, INPP4B, INSIG1, IRAK3, ISL1, ITPR3, IVNS1ABP, KCNE4, KCNJ2, KCNMA1, KDELR3, KLF2, KLF3-AS1, KLF6, KLHL7, KMT5B, KRT14, KRT7, LAMB1, LAPTM4B, LDLR, LIMCH1, LITAF, LRIG1,
LYN, MAB21L2, MAFB, MAP3K5, MAP7, MCM5, MCTP1, ME1, MECOM, MET, MGAT2, MKI67, MMP11, MMP12, MMP7, MOAP1, MPZL2, MRPL34, MSH6, MSMB, MSMO1, MT1E, MT1X, MTUS1, MUC16,
MYB, MYH10, MYL6B, NACC2, NANS, NDRG2, NDUFB1, NEFM, NQO1, NR2F2, NR2F6, NRCAM, NRIP3, NUDT11, NUP85, OGA, OPTN, OSR2, P3H2, P4HTM, PADI2, PALLD, PALMD, PAN2, PDE4C,
PDS5A, PEBP1, PENK, PERP, PHACTR2, PHKG2, PIK3CD, PLA2G2A, PLIN1, PLK1, PLPPR1, PMS1, PNMA1, PNMA2, POSTN, PPP2R5C, PRAME, PRDX2, PRODH, PRUNE2, PSCA, PSMD12, PTGER2, PTGES, PTN,
PTP4A2, PTPRN2, PTPRO, PTX3, PWP1, RAB2A, RAD51C, RAI2, RARRES2, RASGRP1, RCN1, RDX, RFC3, RFX5, RHOBTB3, RIPOR2, RNASET2, RNF130, RPL31, RPS4Y1, RTN4, RUNX1T1, S100A10, S100A14, S100A6,
S100A9, SCD, SCG2, SCGB1A1, SEC23B, SELENOP, SERP1, SERPINB2, SERPINF1, SERPING1, SFTPB, SH3GLB1, SH3YL1, SLC1A4, SLC22A4, SLC26A2, SLC2A5, SLC2A6, SLC4A4, SLC5A6, SLC67A1, SMAD3, SMYD2, SNHG14, SNX10,
SOD1, SORBS2, SOX9, SPARCL1, SPATS2L, SPOCK1, SPTBN1, SPTSSA, SQLE, SRI, SRRM2, ST3GAL5, STAB1, STC1, STC2, STEAP3, STMN2, STOM, SUCLG2, SULF1, SYBU, SYNE3, SYNM, TACSTD2, TCF4,
TCF7, TCFL5, TCL1A, TCP1, TESC, TFF3, TFPI, TFPI2, TGFBI, THAP11, TIMP3, TLR2, TLR4, TMPO, TMPRSS3, TNFAIP2, TNFAIP3, TNFAIP6, TNFAIP8, TNFSF10, TOB1, TPD52, TPD52L1, TRAPPC3, TRIB2,
TRIM22, TRIM29, TRPS1, TSC22D2, TSPO, TUBB2B, TWIST1, TXNDC9, U2AF1, U2SURP, UNC13B, UPK1B, VAMP1, VAMP5, VDR, VGLL1, VIM, VSIG4, WBP11, WFDC2, WNT5A, XBP1, XIST, YBX3, ZBTB18,
ZC3H12A, ZDHHC13, ZEB2, ZFPM2, ZNF264, ZNF423, ZNF721, ZNF91

Set: MET CPC014 MCF7 6H:BRD-K02965346-001-01-8:10
